Silenced gene: CNOT6
Species: Homo sapiens
Database: CM4AI KOLF21J CRISPRi Gene Perturbation Atlas, Harmonizome

Up-regulated genes (206):
ORM1, ELOA2, TRPM5, IL23R, NECTIN2, TMEM116, LMNTD1, RNF17, ADGRG7, TPPP3, APLNR, CPLX3, ABCA9, DAO, GLUD1, SLC22A25, KY, TAS2R43, PRAP1, SHOX2, IGFL3, IL36G, ZNF721, ALOX15B, EXOSC4,
SLC25A45, TMEM132D, TIGD3, TBPL2, ARL5C, PTPN3, TUBB8, TEX19, HCRTR1, SIRPG, PTGER1, THTPA, ATG4A, H4C14, NLRP8, ROPN1B, DHH, AKR1C2, BOLA2, H2BW2, BPGM, DTHD1, ST18, LSM6, CCDC6,
KCNV1, NPPA, RBM26, TEAD2, NLRP3, CA1, ADH1A, IL11, TMEM176A, LRRTM3, IFT70B, WDTC1, IL17REL, OR52A5, BTG4, KLK4, MVB12B, CTAGE15, ASCL1, BTNL9, TEX30, SLC1A7, OR2AJ1, FOXA2, SPMIP7,
C16orf78, SALL3, HJV, BBS10, CIRBP, IRF8, IBSP, MT1X, TG, BGN, MIIP, GPNMB, CTXND1, TBC1D10C, OSBPL7, PSMG1, SLC2A7, FAIM, STOM, SEC61A1, GZMM, KIAA0825, SPINK6, TNPO1, EMCN,
AMDHD1, DNAJB13, TRPM1, CGB7, CRX, PIF1, GPRC5D, YIPF3, KCNIP3, LYVE1, SYT15, C6orf58, NUTM2A, MIF4GD, ZNF831, RAB44, SEPTIN14, CLIP4, LOC102724877, FOLR3, ACOT1, UBE2O, CDK20, RNF123, RASA4B,
WNT9B, TRABD, HSPB9, KCNA1, AJM1, MTHFR, ABCC11, IDH1, RANBP3L, MTNR1B, GCH1, CSDC2, ZACN, NOTCH2NLB, COX7A1, ANGPTL4, OVOL3, FSIP2, TNFSF14, CD38, NPHS2, SUZ12, TAL2, IRX1, ANKRD2,
GRIN1, CCNP, CACNA1F, DMRTA1, DGAT2L6, MYCT1, BAHCC1, KIAA1210, STPG3, ISM2, VSX1, TBC1D3I, KIF2B, ZAR1L, TEX36, ESR1, NAPSA, CCR4, CDK5R2, TBC1D3L, PUF60, SLC12A6, MED8, ATP2B3, SH3TC2,
HTRA4, ALX1, VAX2, ZWINT, MORC1, GCGR, TSKS, ATOH1, IKZF3, THBD, ALG10B, IRF4, SHC2, OR2I1, TMPRSS15, GPR151, KREMEN1, MSH4, SLC39A5, ANKRD29, MAB21L3, AMPD1, SCN3A, TICRR, IL37,
ARSI, OR52N5, GTF3A, SCARB2, IDI2, GRAPL
